# GSE149468 Fasting-18Hrs Mm OlfactoryBulb

Organism: Homo sapiens
Source: Enrichr library Diabetes Perturbations GEO 2022
Set type: genes differentially expressed in disease samples or models against controls
Resource: https://appyters.maayanlab.cloud/#/Gene_Expression_T2D_Signatures

Up-regulated or higher (149):
- ABCA13 (ATP binding cassette subfamily A member 13)
- ACSM4 (acyl-CoA synthetase medium chain family member 4)
- ADAMTS6 (ADAM metallopeptidase with thrombospondin type 1 motif 6)
- ADGRF2P (adhesion G protein-coupled receptor F2, pseudogene)
- ADNP (activity dependent neuroprotector homeobox)
- AFF2 (ALF transcription elongation factor 2)
- AGR2 (anterior gradient 2, protein disulphide isomerase family member)
- ANKS4B (ankyrin repeat and sterile alpha motif domain containing 4B)
- AQP3 (aquaporin 3 (Gill blood group))
- ARFGEF3 (ARFGEF family member 3)
- ATAD2B (ATPase family AAA domain containing 2B)
- ATP7A (ATPase copper transporting alpha)
- B4GALNT3 (beta-1,4-N-acetyl-galactosaminyltransferase 3)
- BATF2 (basic leucine zipper ATF-like transcription factor 2)
- BNIPL (BCL2 interacting protein like)
- BPIFA1 (BPI fold containing family A member 1)
- BPIFB3 (BPI fold containing family B member 3)
- BPIFB4 (BPI fold containing family B member 4)
- BPIFB6 (BPI fold containing family B member 6)
- BTBD8 (BTB domain containing 8)
- CABS1 (calcium binding protein, spermatid associated 1)
- CAMP (cathelicidin antimicrobial peptide)
- CCDC188 (coiled-coil domain containing 188)
- CCR4 (C-C motif chemokine receptor 4)
- CD27 (CD27 molecule)
- CDCP1 (CUB domain containing protein 1)
- CDH26 (cadherin 26)
- CDH6 (cadherin 6)
- CDRT4 (CMT1A duplicated region transcript 4)
- CEP85L (centrosomal protein 85L)
- CHRNA6 (cholinergic receptor nicotinic alpha 6 subunit)
- CIITA (class II major histocompatibility complex transactivator)
- CLDN8 (claudin 8)
- CLSPN (claspin)
- CNGB1 (cyclic nucleotide gated channel subunit beta 1)
- CORIN (corin, serine peptidase)
- CRACR2A (calcium release activated channel regulator 2A)
- CYP19A1 (cytochrome P450 family 19 subfamily A member 1)
- CYP1A2 (cytochrome P450 family 1 subfamily A member 2)
- DCC (DCC netrin 1 receptor)
- DOK6 (docking protein 6)
- DRD3 (dopamine receptor D3)
- ELF5 (E74 like ETS transcription factor 5)
- ERLN (endoregulin)
- FAM124B (family with sequence similarity 124 member B)
- FAXC (failed axon connections homolog, metaxin like GST domain containing)
- FBXL7 (F-box and leucine rich repeat protein 7)
- FBXO48 (F-box protein 48)
- FGF6 (fibroblast growth factor 6)
- GABRB2 (gamma-aminobutyric acid type A receptor subunit beta2)
- GAL3ST2 (galactose-3-O-sulfotransferase 2)
- GATA4 (GATA binding protein 4)
- GC (GC vitamin D binding protein)
- GEMIN4 (gem nuclear organelle associated protein 4)
- GLRA1 (glycine receptor alpha 1)
- GLYATL3 (glycine-N-acyltransferase like 3)
- GPX2 (glutathione peroxidase 2)
- GPX6 (glutathione peroxidase 6)
- GUCY1A2 (guanylate cyclase 1 soluble subunit alpha 2)
- HIPK2 (homeodomain interacting protein kinase 2)
- HS6ST3 (heparan sulfate 6-O-sulfotransferase 3)
- IL21 (interleukin 21)
- INHBA (inhibin subunit beta A)
- IZUMO1 (izumo sperm-oocyte fusion 1)
- KCNA3 (potassium voltage-gated channel subfamily A member 3)
- KCNK9 (potassium two pore domain channel subfamily K member 9)
- KCNMA1 (potassium calcium-activated channel subfamily M alpha 1)
- KIF13B (kinesin family member 13B)
- KLF12 (KLF transcription factor 12)
- KLHL11 (kelch like family member 11)
- KLHL28 (kelch like family member 28)
- KLRK1 (killer cell lectin like receptor K1)
- KRT18 (keratin 18)
- KRT8 (keratin 8)
- LANCL3 (LanC like family member 3)
- LCOR (ligand dependent nuclear receptor corepressor)
- LMBRD2 (LMBR1 domain containing 2)
- LNPEP (leucyl and cystinyl aminopeptidase)
- LRIT2 (leucine rich repeat, Ig-like and transmembrane domains 2)
- LRRC8E (leucine rich repeat containing 8 VRAC subunit E)
- LRRC9 (leucine rich repeat containing 9)
- LRRN4 (leucine rich repeat neuronal 4)
- MAGIX (MAGI family member, X-linked)
- MLKL (mixed lineage kinase domain like pseudokinase)
- MMP8 (matrix metallopeptidase 8)
- MPO (myeloperoxidase)
- MUC2 (mucin 2, oligomeric mucus/gel-forming)
- MUC5B (mucin 5B, oligomeric mucus/gel-forming)
- MYLK2 (myosin light chain kinase 2)
- MYO15B (myosin XVB)
- NANOG (Nanog homeobox)
- NTF3 (neurotrophin 3)
- OBP2A (odorant binding protein 2A)
- OPRM1 (opioid receptor mu 1)
- PABPC5 (poly(A) binding protein cytoplasmic 5)
- PDPR (pyruvate dehydrogenase phosphatase regulatory subunit)
- PIGR (polymeric immunoglobulin receptor)
- PIP (prolactin induced protein)
- PIWIL4 (piwi like RNA-mediated gene silencing 4)
- PKN3 (protein kinase N3)
- PLCXD3 (phosphatidylinositol specific phospholipase C X domain containing 3)
- PLIN5 (perilipin 5)
- PM20D2 (peptidase M20 domain containing 2)
- PON1 (paraoxonase 1)
- PRG2 (proteoglycan 2, pro eosinophil major basic protein)
- PRSS33 (serine protease 33)
- PTAR1 (protein prenyltransferase alpha subunit repeat containing 1)
- REG3G (regenerating family member 3 gamma)
- SAMD12 (sterile alpha motif domain containing 12)
- SCGB1C1 (secretoglobin family 1C member 1)
- SEC14L3 (SEC14 like lipid binding 3)
- SFTPD (surfactant protein D)
- SHC3 (SHC adaptor protein 3)
- SIX6 (SIX homeobox 6)
- SLC10A2 (solute carrier family 10 member 2)
- SLC15A5 (solute carrier family 15 member 5)
- SLC23A1 (solute carrier family 23 member 1)
- SLC2A2 (solute carrier family 2 member 2)
- SLC44A4 (solute carrier family 44 member 4)
- SLC8A1 (solute carrier family 8 member A1)
- SLC9A7 (solute carrier family 9 member A7)
- SNTB1 (syntrophin beta 1)
- SSTR4 (somatostatin receptor 4)
- STMND1 (stathmin domain containing 1)
- STON2 (stonin 2)
- STXBP5L (syntaxin binding protein 5L)
- SYTL5 (synaptotagmin like 5)
- TC2N (tandem C2 domains, nuclear)
- TENM1 (teneurin transmembrane protein 1)
- TMEM213 (transmembrane protein 213)
- TMEM239 (transmembrane protein 239)
- TRPC5 (transient receptor potential cation channel subfamily C member 5)
- TRPM3 (transient receptor potential cation channel subfamily M member 3)
- TRPM8 (transient receptor potential cation channel subfamily M member 8)
- TRPV1 (transient receptor potential cation channel subfamily V member 1)
- UCP1 (uncoupling protein 1)
- UGT2A1 (UDP glucuronosyltransferase family 2 member A1 complex locus)
- UGT2A2 (UDP glucuronosyltransferase family 2 member A2)
- ULBP1 (UL16 binding protein 1)
- UNCX (UNC homeobox)
- UPRT (uracil phosphoribosyltransferase homolog)
- VAX2 (ventral anterior homeobox 2)
- VMO1 (vitelline membrane outer layer 1 homolog)
- VPS13C (vacuolar protein sorting 13 homolog C)
- WDFY2 (WD repeat and FYVE domain containing 2)
- WFDC2 (WAP four-disulfide core domain 2)
- XKR4 (XK related 4)
- ZBED6 (zinc finger BED-type containing 6)
- ZDHHC23 (zDHHC palmitoyltransferase 23)

Down-regulated or lower (133):
ACKR2, ACOXL, ACSBG2, ALAS2, AQP2, ASCL2, ATP6V1C2, AUNIP, BANK1, BCL2L15, BIK, CAPN11, CCL19, CCL4, CCNB1IP1, CD2, CD5L, CD7, CD72, CFAP58, CHIT1, CIMIP2A, CLDN2, CLDN20, CLEC10A,
CNN1, CREB3L3, CRYBA4, CUZD1, CXCL1, CXCR5, CYTL1, DIO3, DRC12, DUSP2, FAM167B, FANCD2OS, FBP1, FCMR, FIGLA, FMR1NB, FOXH1, FUT7, GALNT5, GATA3, GDF1, GNAT2, GSTA1, GTSE1, HAO1,
HEMGN, HENMT1, HES3, HNF1A, HRC, IGF2BP1, IL4I1, IL5, IL5RA, INSL5, IRX6, ITIH4, KBTBD13, KEL, KLK10, KLRG1, LBX2, LHCGR, LRIT1, LRRD1, M1AP, MAB21L2, MCOLN3, MEF2B, MGARP,
MNDA, MORC1, MORN5, MST1, MYL3, NCR1, NEIL2, NRK, ODF1, OSM, OTC, OVOL3, PLEKHS1, PMCH, POPDC2, POU1F1, PRL, PRSS1, PRSS38, PRSS8, PTGDR2, RAX, RIBC2, RLN1, RPE65,
SAMD7, SCO2, SERPINB2, SERPINF2, SIM2, SLC34A3, SLC39A5, SLC3A1, SLC47A2, SLC4A9, SLC67A2, SLC6A4, SMC1B, SMCO1, SPATA18, SPINT3, TCP11X2, TDRD12, TECRL, TIMD4, TLDC2, TMEM184A, TMEM37, TMEM52, TPH2,
TRAT1, TRPM5, TSSK2, TYR, UBL4B, USP9Y, WT1, XRRA1

Study: GSE149468
